Organism: Homo sapiens
Source: Harmonizome dataset Carcinogenome Chemical Perturbation Carcinogenicity Signatures
Set type: small molecule perturbation
Association: gene-small molecule perturbation associations by differential expression of gene following small molecule perturbation
Measurement: gene expression by L1000 assay

Increased expression (15):
RELB, GRB10, GPN1, DNMT3A, HMOX1, METRN, SIRT3, GPX7, TBCB, CHMP6, NLRP2B, DCTPP1, RABEPK, ETFB, LAGE3

Decreased expression (25):
CXADR, TM9SF3, MAFF, PSMD10, GADD45A, IGFBP7, POC1B-GALNT4, R3HCC1L, ECD, OSMR, OSBPL10, CCDC186, SLC7A2, AFF4, PRKAA1, SLIT2, CTSD, TAF13, LIFR, CD46, NUP62CL, HIPK3, MT1X, ZNF780A, LOC128966601

Gene list: CRCGN015_HEPG2_48H:B09
(2s)-2-amino-4-(2-aminophenyl)-4-oxobutanoic acid 10.77 um perturbation at 48 h in HEPG2 (Carcinogenome)
